# NIFK

Organism: Homo sapiens
Source: CM4AI KOLF21J CRISPRi Gene Perturbation Atlas, Harmonizome

Up-regulated genes (217):
ABCA4, ABCG5, ABHD5, ABI3, ABLIM3, ACER1, ACP7, ACSL5, ACTL8, ADAMTSL5, ALX1, AMPD1, ANGPTL7, APOBEC3A, ARL13B, ARL14EPL, ARSI, ATP13A4, BDP1, BEST3, BMX, BTNL2, C11orf52, C3AR1, C4orf50,
CAPS, CARNS1, CCDC196, CD300A, CDHR2, CER1, CFAP65, CFHR4, CLCA1, CLDN1, CLEC20A, CNR2, CNTN2, CNTNAP3C, COL11A2, COL25A1, COL4A5, COQ8A, COX16, CPO, CPZ, CTAGE9, CXCR5, CXorf58, DAW1,
DCDC2B, DCN, DGAT2L6, DLK1, DNAJC15, DNM3, DOCK3, DPP7, DUOX2, EDDM3A, EFCC1, EGR2, ELP4, ERAP2, ESF1, ETNPPL, F5, FAM86B1, FCMR, FETUB, FGF3, FMNL2, FRMPD3, GABRR3, GAD1,
GALNT15, GCOM1, GLRB, GNGT2, GPR55, GPR83, GPR85, GSG1L, H4C11, HAPLN2, HCRTR1, HEPHL1, HLA-DOB, HNRNPM, HPCAL4, HRH4, IDUA, IGFBP7, IGSF22, IL9R, INO80, INPP5D, IRF4, ITGB3, ITGB7,
ITLN2, KCNA3, KCNE2, KCNJ8, KIF11, KIRREL2, KLHL20, KLK3, KNG1, LCNL1, LHX5, LIMS3, LOC124900467, LONRF2, LRRC28, LRRC45, LRRC56, MANSC4, MAP1LC3C, MICAL1, MROH5, MXD1, MYH2, MYO16, MYOC,
NALCN, NAPSA, NECTIN4, NME5, NOTCH2NLR, NOTUM, NPIPA9, NPIPB7, NPNT, NR4A3, NRG2, NT5E, OIT3, OPN1SW, OPRK1, OR10A2, OTX1, PARVG, PCDHB13, PCDHB9, PCDHGA6, PCDHGB5, PEBP4, PFN4, PKD2L1,
PLA2G2C, POC1A, POLR3G, PPP1R3C, PPT2, PRR35, PRSS21, PRSS50, PRTN3, PTPN22, PYGO1, RASSF5, RASSF6, RBM38, RGN, RHEBL1, RHOJ, RIMS2, RIN1, RNGTT, RUMY3, SCNN1D, SF3A1, SFTA2, SH2D2A,
SHISA7, SIX3, SLC22A25, SLC38A8, SLC46A1, SLIT1, SMKR1, SPAG4, SPDYE16, SPRR2F, SPRY3, SPSB4, STARD6, TAL2, TAMALIN, TAS2R3, TBC1D21, TDRD10, TEPSIN, TEX52, TGFB3, TM4SF19, TMEM41B, TMPRSS6, TNFRSF19,
TNFRSF1B, TRIM60, TRMT2B, TTC29, UBE2L5, UBE2T, UNC13C, UPB1, UPK1B, WNT16, XPNPEP3, ZCCHC3, ZFR2, ZNF598, ZNF658, ZNF878, ZSCAN22
